Gene set: JADE3
Species: Homo sapiens
Database: Harmonizome dataset CM4AI KOLF21J CRISPRi Gene Perturbation Atlas
Description: jade family PHD finger 3 (NCBI Entrez Gene Database, 9767)
Set type: gene perturbation
Association: gene-gene perturbation associations by differential expression of gene A following perturbation of gene B
Measurement: gene expression by RNA-seq

Increased expression (205):
PRB1, ADTRP, CXorf65, SKOR2, SLC15A5, GFAP, MUSK, ADH1C, NEU4, SIRPB1, PCDHB4, SYCP2, NTRK1, CFHR3, GPR75, CST11, FGF21, SPATA31A6, PRSS41, GRIA2, FABP4, MFAP5, TBATA, ADH6, ASGR2,
CSNK2A3, STEAP4, HRG, MEIG1, CD3E, NAA11, MISP, TNIP3, HCRTR2, SLC28A2, OR7A17, CLEC5A, SPDYE11, TMEM191B, GMNC, AREG, FPR2, LOC107986837, SPATA46, KASH5, CCN6, LORICRIN, GUCY1A1, TMEM275, PPP1R2B,
GGTA1, SPDYE9, ATP5MGL, CATSPERH, CIMIP2B, PNMA6F, EXOC1L, IRF2-DT, C1orf232, TMEM238L, SERTM2, TLE7, MCHR1, BEND2, GZMM, FCER2, CHRD, MAGEB2, CDX2, PCDHA8, PCDHA7, IL36G, PGC, IFNL3, MYH7,
XKR3, MYL10, CNTN6, ZAR1L, BLNK, C9, ALG10B, ELAVL4, RIPPLY2, SH2D1B, HAMP, COL17A1, AKR1B15, QRFP, TMEM132E, OCM, SPZ1, ACOX2, LRCOL1, MBOAT4, OR9Q1, HTR2A, TBPL2, EBLN1, PSG3,
EPGN, AGAP2, INSM1, C2CD4A, MAB21L1, PSKH2, APOC4, GPR62, HKDC1, LHX2, LCN1, HHLA2, ADGRA1, UBQLNL, MOBP, KRT15, MT1M, KCNK16, VMO1, ZNF534, LMAN1L, KCNH3, NLRC3, GOLGA8J, IFNE,
XCR1, GOLGA8T, TGM4, CACNG3, FUT6, GLIPR1, SLFN12L, MEPE, CXorf58, FITM1, CAPSL, DRC1, DRC7, TRIML1, NABP1, MACROH2A1, SHTN1, KLK1, FAM209A, LDHC, GLIPR1L2, SCT, C19orf38, LRRC55, TMPRSS11D,
CHRNA10, DRC3, ZFP14, FN3KRP, CTNNA3, CHMP5, REX1BD, DUSP9, ITGAL, TRAIP, CAPRIN1, PLCXD2, SLC33A1, OLA1, DDIAS, GAB3, MTCP1, MAPK15, CGN, UCK1, ANKMY1, CHMP6, PXYLP1, SDC1, SLC7A5,
CLTC, HEPH, FAM9B, RSPH6A, MMP3, USF1, PTPRF, ABCA10, SLC11A1, SCPEP1, SYCE2, SNX7, SAC3D1, ITGB1, GBGT1, APOBEC3D, RNASEH2C, ABCF3, PTDSS1, LPCAT1, PPFIA4, C17orf100, TIMMDC1, ARHGAP26, CEP126,
AIRIM, XPOT, BANF1, PTMA, ADAMTSL1

Decreased expression (102):
CNTNAP4, B3GNT3, APOL6, CLPSL1, IAPP, VTCN1, NUTM2G, ABCA13, PGLYRP1, KMO, SPATC1, GNG8, EPCIP, THPO, AIFM3, BMP8B, ROBO4, GADL1, DCAF4L1, LRRC63, COX7A1, SLC35D3, RNASE1, TWIST1, HIGD1C,
BMX, FBXO40, HOPX, DND1, H3C13, RIN1, ERVV-2, NAT2, MAP3K4-AS1, NPIPA6, PNLIPRP2, SSC5D, CNTF, GREM1, OXGR1, PLA2G2C, FAM163A, HLA-G, SLC2A5, TBX1, AP1G2, CENPC, LRRC37B, LHX6, IFI35,
CRYAB, MRPL41, QRICH1, GLTP, CFAP44, UBQLN2, JADE3, VAT1L, NSUN4, UGDH, IL23A, GCAT, ACP6, TBCEL, RANBP2, CLMB, EIF4H, LIN7A, CAPS2, CDH9, TTPA, USP44, TBL3, CAAP1, RPN2,
TBCK, ZFR, GID8, ENKUR, TFEB, SOX21, FOLR1, CD48, PCDHA10, ZNF880, SETD2, IL21R, ERICH6, ADAMTS9, GTF2I, C3orf49, SPINT4, VCP, SERPINI1, MSANTD3, FAM20B, SCAND3, KIFBP, TUBB2A, ISG20,
COQ10A, FARP2
